Gene list: Anagrelide
Species: Homo sapiens
Database: Harmonizome dataset DeepCoverMOA Drug Mechanisms of Action
Description: A 1,5-dihydroimidazo[2,1-]quinazoline having an oxo substituent at the 2-position and chloro substituents at the 6- and 7-positions. (Chemical Entities of Biological Interest Ontology, CHEBI_142290)
Link: https://pubchem.ncbi.nlm.nih.gov/compound/135409400
Set type: drug perturbation
Association: gene-small molecule associations by differential expression of gene following small molecule perturbation
Measurement: protein expression by mass spectrometry

High expression (100):
NEB PARP3 LARP6 NR1D2 DOCK11 ATXN7L3 TEN1 USP31 ATF3 BRSK2 GCH1 ARID3A PFKFB1 KMT2B CHSY3 OTUB2 CNTRL TMEM39B ICOSLG MYNN ZNF267 TIGD5 CDX2 AASDH DDN
MT-ND4 HES1 RUNDC1 FGF2 ARHGEF28 DFFB FLYWCH1 ALG6 AUNIP RHBDD2 PCSK9 MMACHC UPF3A LRIG3 ZNF799 RAD52 DNA2 RPGR TMEM208 ZNF564 FNIP1 ZBTB24 RETREG3 RBL2 DONSON
ERC2 CEP128 KSR2 MUS81 DES NMU HAL DENND5A SLC9A1 COX10 RELT KLHDC2 DPY19L4 ATP7B PTPRU ZBTB6 PLCD1 PSMB9 TTC7A MAP3K6 MCM9 FAM222B CTNND2 KLHL25 EME1
DPF1 ZNF276 GATAD1 HSPBAP1 ZNF304 UBE2J1 GRTP1 KLHL15 RXRG ATP9B KRT222 NIN ATPSCKMT GALNT5 ATP23 SLC6A17 KLHL8 UNKL CDPF1 SH3RF2 PRMT7 ELK1 LRRC8B F2 C15orf40

Low expression (99):
TMEM59 BLOC1S5 SLX4IP ATL1 GPN2 USP27X LENG9 TC2N MYORG DEPTOR TEP1 C9orf72 DOCK3 ESAM CRTC1 UBE2J2 ANGPTL4 CNTNAP3 SH3BGRL2 DAP HIF1A SRD5A3 IRF7 AFF3 TM7SF3
DHRS2 SNCA LSM5 ZFYVE28 SHC4 MALSU1 CRIM1 HYCC1 CDKN1C THSD4 CCDC102A ZNF362 SLC2A3 CSNK1G2 ZNF888 SLC49A4 TSPAN4 DHRSX ABTB1 CYP4F22 STMN1 TPBG MAPKBP1 BHLHE40 GATA6
VWA5A GVINP1 SLC26A2 MSRB2 TMEM242 ZNF341 SMIM12 MPV17L2 MAP3K11 FBXL20 RNFT2 TANK CERK MT1F NRP1 PRUNE2 NCOA1 KLF3 HELB ALDH1A1 CAPN5 RAP1B ANTKMT S100A2 WTAP
SERBP1 TIMM10 NIPA1 TSPAN3 SLC66A2 SGTA CETN1 AMD1 ADCY10 UBAP1 RAB5IF HNRNPK LRP1 PSMB10 CCNDBP1 ISL2 GAS2L1 KICS2 NUCB1 LDB1 CD63 DDAH2 NDFIP2 NDRG1
